Organism: Homo sapiens
Source: Enrichr library HDSigDB Human 2021
Set type: gene signatures collected for Huntington's disease research
Resource: https://www.hdinhd.org/

Genes (28):
PDHA2 INPP5J PDHA1 PTMA CCAR1 LRRC7 SLC12A2 CNKSR2 MAP4 HNRNPA3 INF2 PSD3 RAN JCAD ADD2 KCND2 NHSL2 CNKSR3 DPYSL2 ELMO2 RALY LZTS1 CDKL5 BCAS1 DSP
STX1A ITPKA PITPNM2

Gene set: Insoluble Proteins Decreased In Hippocampus Of 8 Wk R6/2 Mice Vs WT PMID29166617
Study: PMID:29166617
